Organism: Homo sapiens
Source: Enrichr library RNAseq Automatic GEO Signatures Human
Set type: genes differentially expressed between conditions of a GEO RNA-seq study

Up-regulated or higher (250):
AKR1B1, STAT5A, GJB3, PLA2G4E, CXCL1, RELB, MTCO2P12, LMO7, DDR1, CABLES1, NFKBIE, CLK3, SERINC2, FFAR4, MAFK, CYTIP, S100A3, LCN2, DHRS9, NRP1, IL33, ABAT, MUC1, SLC39A13, FGD2,
BMP4, UNC13A, PRSS3, HS3ST3B1, ZNF83, TUBB2A, GPRC5C, SECTM1, TICAM1, LAMB3, ST3GAL5, TP53INP2, EPS8L3, RP11-465B22.3, MT-CO3, PAQR7, LAMA3, SFMBT2, CXCL5, RAB7B, BIRC3, RHOF, SOCS2, PELI1, ARHGAP8,
PAX5, SPOCD1, SDC4, SHFL, EDN1, GPSM1, MEAK7, PLA2G4B, BIN1, CNTNAP1, PPP2R5B, CTAGE4, TMEM265, MT-ND6, OTUB2, OAF, COMMD3, PLEC, EMP3, HJURP, SERPINA3, CHMP1B, HSH2D, DUSP4, GDF15,
MTND1P23, GAD1, MTRNR2L8, MTATP6P1, CYP2S1, TPRA1, TNFAIP3, SDCBP2, MARCKS, EXOC3, CFLAR, ISG20, IFNGR1, OPTN, S100A16, MT-ND2, FAM43A, IL1RN, MED15, MT-ATP8, CD68, ZC3H12A, NPHS1, KRT16, TGFA,
DIP2C-AS1, IER3, NFKB2, MT-CYB, CXCL8, C1orf116, TFAP2A, CHMP2B, CD55, MTND4P12, MBIP, CYP1A1, RAET1L, TNFRSF1B, LRG1, HLA-B, BIK, SLC2A8, ADM, CCNJL, MT-ND1, CXCL2, NFKBIA, MT-ATP6, TM4SF1,
PIK3CD, MAP2K3, TNFRSF18, TAPBP, PXDC1, SERPINB8, SMAD3, MUC4, IL6R, MTCL1, C4BPB, AC005077.14, VAT1, ARL4C, IL1R2, ITGA2, HMOX1, LTB, LYPD3, ETS1, S100A2, TNFAIP2, GJB2, CLDN6, HHLA2,
GCLM, PERP, SAMD4A, CCL20, TINAGL1, CSGALNACT1, DHRS3, DNAH5, ITGAM, CHPF2, GPR37L1, TUBB3, CSK, ABCG2, SEMA7A, MAFF, PRKCG, CACNG8, ECE1, GALNT5, CPNE5, IL32, TIPARP, GPRC5A, ALOXE3,
SQSTM1, SPTBN5, EHD4, IGFL1, SPNS2, MVP, DNAH17, IKBKE, MT-CO2, GLI2, RFLNA, EXT1, MSANTD3, LAMC2, ANO9, CXCL11, MAPRE3, ZFP36, CD59, APOBEC3B, MT-ND4, SDCBP, GRHL3, CYSRT1, AMPD3,
LOXL4, MT-ND3, ALDH1A3, MT-ND5, TRAF3IP2, SPATS2L, PRAG1, ARL14, MTRNR2L12, FGFBP1, TNIP1, IFNGR2, CYP1B1, FXYD3, ADORA2B, PI3, ELF3, C11orf68, EPHB6, UGT1A1, KRT6A, TNFRSF9, CXCL3, TRIM31, OAS1,
MB21D2, ABHD4, MTRNR2L4, EBI3, AHRR, RTN4, ACSL5, KIAA1217, MTRNR2L10, MYO15B, MTND2P28, PSAPL1, ANO1, CDX2, EDC3, AQP3, FADS3, NEURL3, PLAUR, INPP1, RAB9A, TMEM134, LMNA, HAS3, PIM1

Down-regulated or lower (250):
AASS, ABCB10, ABCD3, AC004381.6, AC068533.7, AC090094.1, AC243587.1, ACACB, ACADSB, ADD3, ADNP2, ALDH5A1, ALDH6A1, AMOT, ANGEL1, ANK3, ANKRD1, APPL1, ARB2A, ARHGEF17, ATAD2, ATAD5, BACE1, BBX, BCKDHB,
BCL2L2-PABPN1, BRCA1, BRCC3, BRIP1, BZW1P2, C5, C9orf152, CAPN7, CASK, CASP8AP2, CCDC15, CCN2, CCNE2, CD82, CDC7, CDCA7, CEP41, CFAP263, CFAP97, CHDH, CLIC5, CNTLN, CNTNAP2, COX6A1P2, CSNK1G1,
CTDSPL, DCAF11, DCTPP1, DDN, DDX46, DEK, DGAT2, DHTKD1, DNAJB1, DSCC1, DTL, DTWD2, E2F2, E2F7, E2F8, EARS2, EIF2S2P4, ELMOD2, ENC1, EPM2A, EPRS1, FADS1, FANCI, FBXL17, FERMT1,
FERP1, FKBP5, FOCAD, FOXJ2, FRMPD2, GART, GCSHP5, GINS4, GLE1, GLS2, GNRHR2P1, GPD1L, GPHN, GRB7, GSTCD, GTF2H3, GTF3C3, H4C15, H6PD, HACL1, HLF, HLTF, HMGB1P5, HMGN2P3, HMGN2P5,
HMMR, HOOK1, HSP90AA1, HSP90AA6P, HSPA1B, HSPA8, IGFBP4, IKBKGP1, IMPACT, INPP5D, IPO11, IPO5, IRF8, IRS2, ITPR2, KIF24, KITLG, LANCL1, LAP3, LARS2, LRP4, LRRCC1, LSM12P1, LYPLA1, LYRM7,
MAD2L1, MCM10, MCM2, MCM4, MCM6, MMS22L, MPP2, MPP7, MRAS, MTARC1, MTHFD1L, MTHFD2, MTUS2, NADK2, NBN, NCAPD2, NCAPD3, NCAPG2, NDUFS1, NEMP1, NEMP2, NIN, NLN, NLRP11, NPIPA2,
NR1D2, NSFP1, NUCKS1, NUDT21, NUP133, NUP155, OPA1, ORC1, OSBPL8, OXCT1, PARM1, PARPBP, PBK, PCDHGA10, PCM1, PDSS2, PEX1, PEX3, PGM1, PHTF2, PKP2, PLAAT5, POGLUT3, POLA1, POLA2,
POLD3, PRIM1, PRSS23, PSAT1, PTGFRN, PXMP4, RAD51AP1, RASL10B, RECQL, RFC1, RHOBTB2, RHOBTB3, RIMKLA, RP11-1415C14.3, RP11-144L1.8, RP11-15K19.2, RP11-177B4.1, RP11-293I14.2, RP11-474G23.1, RP11-529K1.3, RP11-717K11.2, RP11-728K20.1, RP11-756P10.3, RP11-82H13.2, RP5-850E9.3,
RPA1, RRM1, SESN2, SF3A3, SKP2, SLC12A2, SLC1A4, SLC25A15, SLC2A1, SLC7A7, SMARCA2, SMC2, ST6GAL1, STAG1, STAG2, SUPT16H, SYK, TBC1D5, TCAF1, TCAF1P1, TCEA1P2, TEF, TFDP2, TGFBR2, THAP12,
THNSL1, TMEM117, TMX4, TNS4, TOP2B, TRABD2A, TRIM14, TXNRD3, UBR7, UNC119B, UNC13B, UNC93A, UNG, USP37, VASH2, VWA8, WDHD1, WDR72, WWC2, XPOT, ZFP90, ZMYND11, ZNF367, ZNF704, ZNF816-ZNF321P

Set: Epigenetics Bacterial Membrane Vesicles GSE102923 2
Study: GSE102923
